Experiment: TFAP2C KD HUMAN GSE15481 CREEDSID GENE 2964 DOWN
Species: Homo sapiens
Database: ChEA3 benchmark signatures
Content: genes that go down after a single transcription factor is knocked out, knocked down or overexpressed (GEO study)

Genes (330):
MND1, LINC01492, KRT23, KIF20A, KRT20, S100A9, HS6ST2, PRIM1, NCAPG, PLEKHF2, CCNB1, NDC80, PSRC1, PIGH, DPY19L1P1, ANXA9, RAB39B, CDKN3, RFC5, CKS1B, HCAR3, CA2, CCDC83, CSTA, RBM24,
SLC16A2, SAMD8, DCXR, VAV3, N4BP2, PHB2, PLAAT4, PBK, CENPA, USP1, LRR1, CYSRT1, MELK, ZFAND2A, ZWILCH, SPRR1A, TAF12, S100A16, CENPK, SLC7A5, DOK7, CAPG, ADGRD1, CCNE2, EXT2,
LSM5, SACK1D, ASS1, MT2A, KIF2C, TNNT1, MCM2, CRYBG1, KIF18B, RRM2B, CCNI, MAGEB18, GPT2, CDC26, CAP2, CKS2, ADIRF, LMNB1, NTAQ1, CEP55, NUF2, CENPQ, RUMY4, DPY19L4, NOB1,
VPS35, CDC25B, MYL6B, KIF23, NET1, CIP2A, BUB3, KIF14, UBE2C, CENPW, ELAPOR1, ITGB6, UGT2A3, GALNT6, H19, MGLL, CENPH, MTX1, KIF22, SGO2, HGS, CDCA3, LBR, RHPN2, CALML5,
NBPF8, GET3, TRMT61B, TMEM184C, BAMBI, CCDC122, DHRS3, EP300-AS1, CPNE3, SOCS2, TMEM45A, TPX2, MYD88, EGR3, S100A13, LPP-AS2, MAD2L1, KRT81, RFC4, CENPU, FXYD3, TIPE1, TOB1, MOGS, STIL,
ANLN, TPRKB, AMZ2P1, SPC25, ASB9, NCAPH, TMA16, ZNF750, SNRPA, KRT80, B3GALNT1, DLGAP5, PRR15L, CENPE, WARS1, ALDH3B2, MSMB, ADORA2B, DDIAS, GBP1, TRUB2, FBXO5, S100A7, KIF4A, GIMAP2,
RNF138, MIS18A, GPR87, PSTPIP2, GTF2H2, DEGS1, SMKR1, NUAK2, TTK, COQ5, YWHAQ, CENPF, TRIM22, TCEAL7, ABCB10, RNASEH2A, RACGAP1, CCL5, THAP9-AS1, ATL2, NEURL1B, PSENEN, SHC4, KRTDAP, CHEK1,
CDC7, TGM2, RNF166, LIPG, EFHD1, SNRPD3, ZNF367, OIP5, SLC16A6, ERCC6L, NUSAP1, CCNA2, SLC39A7, RRAS2, OASL, MT1X, LINC00052, NUDT21, TMEM97, CXCR4, S1PR3, KRT6B, CLTRN, STARD4, PRC1,
DKK1, TMPO, DLEU2, GPR137C, MCM7, S100A12, PDZK1, FADS1, TOP2A, DNA2, CANT1, NEIL3, DHX33, SHCBP1, DUT, APOL3, FRMD6, HAUS1, SLC10A3, PTTG1, SF3A3, TUBG1, RRS1-DT, IFNL2, DEPDC1B,
ORC3, CLIC3, HMMR, BCAR3, KRT6A, GEN1, POLE2, MTRR, DBF4, BAG5, TMEM14B, LXN, RAB28, FOXM1, NBPF1, PCP4, ANXA3, KLK6, RBX1, LSM2, UMAD1, KRT17, HAUS6, PPIL3, RAD51AP1,
S100A2, ATP5MC1, PTBP2, SMC2, AIDA, CDC6, NUP85, S100A14, NOL11, ELOF1, KIF18A, MSTN, CENPM, LINC00592, ALYREF, POLE3, CILK1, SPRR1B, CPNE1, LNCAROD, SKA3, UGT2B4, CHAMP1, KNSTRN, RGS10,
NUDT1, PSMG3, DTX3L, SLC51A, CKMT1A, RAD54B, ST6GALNAC2, SLC15A3, CTSS, RRM2, GID8, TFAP2C, CDCA5, SLC16A4, CAST, MCF2L2, PREX1, DNAJC9, VRK1, ATP6V1F, CELSR2, SDHAF3, BMP7, ALDH1A3, FAM76B,
ASPM, ACSL1, CDC42EP5, APOBEC3B, TSN, PLK4, NEK2, CPOX, HJURP, CDC20, MT1H, TRIP13, KIF15, AOX1, STMN3, MIX23, APPL2, DR1, KIF11, CCND1, MRPL11, SCD, METAP2, PBX1, KRT13,
DHRS1, NCEH1, SLC35B1, CDK1, TRAPPC11
